Set: Procainamide (hydrochloride)_NCI-H661
Species: Homo sapiens
Database: Harmonizome dataset Tahoe Therapeutics Tahoe 100M Perturbation Atlas
Description: Procainamide (hydrochloride) perturbation in NCI-H661 cell line (Tahoe Therapeutics)
Set type: drug perturbation
Association: gene-drug perturbation associations by differential expression of gene following drug perturbation
Measurement: gene expression by RNA-seq

Increased expression (100):
IMMP2L, HSP90AB1, NPM1, TSC22D2, KMT2C, HNRNPU, ZNF292, SRP54, PGAP1, NFKBIA, H1-4, HSPD1, HSP90AA1, PICALM, RPS12, PRPF40A, PRRC2C, SPAG9, B2M, RPS2, RPS16, PPP4R1, HSP90B1, FBXO11, NFAT5,
PNISR, DENND4C, QKI, CFL2, RPL21, GPBP1, COL11A1, HNRNPR, USP3, ANKRD33B, RPL5, PPP1R12A, PDIA6, YWHAE, ELF2, MAP4K4, TPX2, WDR43, KTN1, PSMA6, CENPF, MB21D2, MTF2, TCEA1, TOP2A,
DYRK1A, H1-2, ISG15, JMJD1C, DSTN, ZFP36, PCBP2, NOP58, PDS5A, DST, MBIP, XPO1, CCT5, DNAJC10, TARS1, DNAJC5, NACA, ATG5, KDM5B, CALM2, IGF2BP3, COLEC11, IFIH1, PUM2, DNAJC1,
FXR1, CITED2, SRRM1, ACTR3, SFRP4, EGLN1, STRN3, HNRNPC, NCKAP1, MDM2, CCDC88A, MAP3K2, SSRP1, LUC7L2, SRSF11, CBX5, CTNNB1, PAPOLA, HELZ, OPHN1, VMP1, MYH9, NAP1L1, PSME4, MSN

Decreased expression (100):
- CDH6 (cadherin 6)
- CADM2 (cell adhesion molecule 2)
- COL5A2 (collagen type V alpha 2 chain)
- PCDH9 (protocadherin 9)
- PCLO (piccolo presynaptic cytomatrix protein)
- VIM (vimentin)
- NTM (neurotrimin)
- HS3ST5 (heparan sulfate-glucosamine 3-sulfotransferase 5)
- HCN1 (hyperpolarization activated cyclic nucleotide gated potassium channel 1)
- CDH19 (cadherin 19)
- THBS1 (thrombospondin 1)
- RBMS3 (RNA binding motif single stranded interacting protein 3)
- RPLP1 (ribosomal protein lateral stalk subunit P1)
- ROBO1 (roundabout guidance receptor 1)
- ACTG1 (actin gamma 1)
- CTNNA2 (catenin alpha 2)
- TENM3 (teneurin transmembrane protein 3)
- TMSB4X (thymosin beta 4 X-linked)
- HSPA5 (heat shock protein family A (Hsp70) member 5)
- RASAL2 (RAS protein activator like 2)
- SLIT2 (slit guidance ligand 2)
- GPC3 (glypican 3)
- SLC38A2 (solute carrier family 38 member 2)
- MYL12B (myosin light chain 12B)
- FOXP2 (forkhead box P2)
- LRRC4C (leucine rich repeat containing 4C)
- RPS24 (ribosomal protein S24)
- TMSB10 (thymosin beta 10)
- PBX3 (PBX homeobox 3)
- PCDH7 (protocadherin 7)
- RAD51B (RAD51 paralog B)
- MARCKS (myristoylated alanine rich protein kinase C substrate)
- ERBB4 (erb-b2 receptor tyrosine kinase 4)
- AHNAK (AHNAK nucleoprotein)
- RIMS2 (regulating synaptic membrane exocytosis 2)
- BACH2 (BACH transcriptional regulator 2)
- ACTN4 (actinin alpha 4)
- COL3A1 (collagen type III alpha 1 chain)
- PROS1 (protein S)
- VCL (vinculin)
- SORBS2 (sorbin and SH3 domain containing 2)
- HNRNPH1 (heterogeneous nuclear ribonucleoprotein H1)
- MEIS2 (Meis homeobox 2)
- MPG (N-methylpurine DNA glycosylase)
- SEMA3C (semaphorin 3C)
- DPYD (dihydropyrimidine dehydrogenase)
- BSG (basigin (Ok blood group))
- PTGES3 (prostaglandin E synthase 3)
- GAPDH (glyceraldehyde-3-phosphate dehydrogenase)
- CDH10 (cadherin 10)
- HECTD1 (HECT domain E3 ubiquitin protein ligase 1)
- ZSWIM6 (zinc finger SWIM-type containing 6)
- EEF2 (eukaryotic translation elongation factor 2)
- DEK (DEK proto-oncogene)
- POU3F2 (POU class 3 homeobox 2)
- TJP1 (tight junction protein 1)
- FLNA (filamin A)
- NCAM2 (neural cell adhesion molecule 2)
- CAVIN1 (caveolae associated protein 1)
- LOC102724023 (glutamine amidotransferase class 1 domain containing 3B)
- SIPA1L1 (signal induced proliferation associated 1 like 1)
- HNRNPL (heterogeneous nuclear ribonucleoprotein L)
- PLCB4 (phospholipase C beta 4)
- SSH2 (slingshot protein phosphatase 2)
- PARD3B (par-3 family cell polarity regulator beta)
- SPIDR (scaffold protein involved in DNA repair)
- IRF2BP2 (interferon regulatory factor 2 binding protein 2)
- PAK4 (p21 (RAC1) activated kinase 4)
- TXNRD1 (thioredoxin reductase 1)
- ASH1L (ASH1 like histone lysine methyltransferase)
- YWHAZ (tyrosine 3-monooxygenase/tryptophan 5-monooxygenase activation protein zeta)
- SAMD4B (sterile alpha motif domain containing 4B)
- SLC30A8 (solute carrier family 30 member 8)
- PDE4D (phosphodiesterase 4D)
- ACACA (acetyl-CoA carboxylase alpha)
- RPL27A (ribosomal protein L27a)
- RPS19 (ribosomal protein S19)
- CDK5RAP2 (CDK5 regulatory subunit associated protein 2)
- STAG2 (STAG2 cohesin complex component)
- UBTF (upstream binding transcription factor)
- EPHA5 (EPH receptor A5)
- CCT4 (chaperonin containing TCP1 subunit 4)
- NDFIP1 (Nedd4 family interacting protein 1)
- ASAP1 (ArfGAP with SH3 domain, ankyrin repeat and PH domain 1)
- RPLP0 (ribosomal protein lateral stalk subunit P0)
- HDAC8 (histone deacetylase 8)
- PAFAH1B1 (platelet activating factor acetylhydrolase 1b regulatory subunit 1)
- UBR3 (ubiquitin protein ligase E3 component n-recognin 3)
- CBFA2T2 (CBFA2/RUNX1 partner transcriptional co-repressor 2)
- SRP72 (signal recognition particle 72)
- PRELID2 (PRELI domain containing 2)
- PARK7 (Parkinsonism associated deglycase)
- COTL1 (coactosin like F-actin binding protein 1)
- SOX5 (SRY-box transcription factor 5)
- IARS1 (isoleucyl-tRNA synthetase 1)
- UBR4 (ubiquitin protein ligase E3 component n-recognin 4)
- MED12L (mediator complex subunit 12L)
- RABGAP1L (RAB GTPase activating protein 1 like)
- POLA1 (DNA polymerase alpha 1, catalytic subunit)
- NF1 (neurofibromin 1)
